Organism: Homo sapiens
Source: Harmonizome dataset Tahoe Therapeutics Tahoe 100M Perturbation Atlas
Set type: drug perturbation
Association: gene-drug perturbation associations by differential expression of gene following drug perturbation
Measurement: gene expression by RNA-seq

Increased expression (100):
DCBLD2, FBN1, ANXA2, FNDC3B, GAPDH, CD44, KCNMA1, ITGB1, SCD, LOXL2, KLF7, COL8A1, VIM, IQGAP1, PSD3, ATP13A3, ELL2, NHS, ABCA1, COL1A2, COL3A1, GLS2, SERPINE1, RTN4, PDIA3,
PLAT, STC1, SOD2, PALM2AKAP2, OGA, CD99, UBC, SBF2, LOX, SLC6A6, DPYSL2, ARL15, OPTN, AKT3, DPYSL3, AKAP12, KIFAP3, ADAM17, GPC6, WWTR1, NR3C1, ARRDC3, TNIP1, PPFIBP1, BNIP3L,
AP2B1, MDM2, YEATS2, RHOBTB3, SEPTIN9, SERPINE2, SPTBN1, YWHAZ, GOLGA4, ANXA5, SQSTM1, LOC112694756, NAV2, TDRD7, DAB2, WDFY1, ITPRID2, MYH9, FRMD5, CTSB, FADS2, RABGEF1, EIF4H, DST, MMAB,
CLIP2, AHNAK2, ZBTB7C, TANC2, FTH1, ZNF148, RAB6A, FNIP1, EIF1, ACTR2, ARPC2, GULP1, UAP1, ERO1A, YWHAQ, C1GALT1, HUWE1, APBB2, JMJD1C, VCL, TMOD1, AP2M1, SRRM2, UBAP1, MXI1

Decreased expression (100):
MT2A, COL5A1, ADAMTS6, CDH13, TMSB10, ZC3HAV1, ABI3BP, FN1, RIGI, KCNQ5, SPARC, IFIT2, SAMD9, CACNA2D3, MT1X, RSAD2, MAP4K4, EFNA5, RNF213, TRIO, SLC39A11, HSP90B1, ASPH, MAP1B, ADARB1,
RPS6KC1, AHNAK, MACF1, IFIT3, RPS6KA2, IMMP2L, HNRNPH1, CAVIN1, SORBS2, DIRAS3, PCDH7, ITGA3, TEAD1, LMNA, DGKG, OASL, INTS6, PLXNA2, SLC38A1, MX2, PRSS23, IL7R, TNS3, IARS1, FLT1,
MBNL1, SH3RF3, RBMS3, CENPF, MTHFD1L, SP100, ITGA5, EGFR, AEBP2, DIAPH3, ANKRD11, CUX1, MED13L, ALCAM, LDLRAD4, FSTL1, KIAA1549L, RPTOR, SDCCAG8, TMSB4X, SYT1, VEGFA, NALF1, PEA15, TPM1,
HSP90AA1, OR51B5, COL6A1, IGF2BP2, TBCA, TAGLN2, DDX60, HLA-B, PODXL, IFITM3, SLC25A37, MCL1, SMC4, PBX3, BRIP1, PDE4D, NAP1L1, RAD51B, PLCB4, ATF4, NAV1, SLCO1B3-SLCO1B7, FNDC3A, HNRNPA2B1, SEC61G

Set: Berbamine (dihydrochloride)_A-172
Berbamine (dihydrochloride) perturbation in A-172 cell line (Tahoe Therapeutics)
